CRCGN011_HEPG2_24H:L13
Homo sapiens, Harmonizome dataset Carcinogenome Chemical Perturbation Carcinogenicity Signatures

4-nitro-o-phenylenediamine 40.0 um perturbation at 24 h in HEPG2 (Carcinogenome)

Set type: small molecule perturbation
Association: gene-small molecule perturbation associations by differential expression of gene following small molecule perturbation
Measurement: gene expression by L1000 assay

Increased expression (1000):
RELB MAMLD1 LCN2 E2F2 C2CD2 BACE2 OXCT1 CAPN1 SYNE2 P4HTM KCNK1 PARP1 LOXL1 PNKP TXNRD1 EPHB2 NR3C1 TIAM1 CBR1 ABCC5 ABCB6 CARMIL1 HERC6 ADGRE5 MLLT11
POLD4 ADRB2 CIAO3 NOTCH1 DNMT3A LAGE3 UBQLN2 PTPN6 PHKG2 GFPT2 PFKL BTK ETS1 CCL2 VAV3 WNT5B DHX29 KIT TIMP2 GET1 GNAI1 KIFBP TPSD1 PWP2 ETV1
DNAJB2 KDM5A IL3RA PEX11A EAPP FGF6 CENPC DHDDS TBXA2R XPNPEP1 NPY4R2 COL6A1 FRS2 AQP6 FBXO41 INPPL1 ATP2A3 ARL4C CXCL2 RECQL4 IL25 AMDHD2 KCNH4 ANKRD10 STUM
SPAG7 COL4A1 INPP4B ODAD2 INSIG1 ARHGAP4 SLC13A4 CTSL ST6GALNAC4 HOXA10 ST3GAL5 SRBD1 COL5A1 COL6A2 RAPGEF1 CHMP6 DNMBP TCP11L1 CCNF CNGA1 ZBTB25 KCNJ9 FOXD1 CCKAR PRRG3
TBC1D10C IL22 REM1 PLXNA3 CPT1A MATN4 NSMF MCTP2 NPIPB6 DYRK3 GFI1 NECAB2 SV2B WDR4 XYLT2 COPZ2 GPT AGPAT2 MNMIP1 PRDM5 TRPV4 SSTR4 EYA3 ABTB2 CIRSR
TVP23B DOK1 CD40LG RPL39L SRC CACNA1B PEX12 LYN CRYGB KCTD17 OR5I1 TULP4 BRAF APBA1 ERCC2 FUT5 PDE9A B4GALNT1 PCDHGA9 CBR3 CLDN14 KLHDC4 PRRX1 HCFC1 PLPP1
ZNF589 ZNF226 SLC5A2 THBS4 CTR9 GJA3 EMX1 GNL1 SART1 MCOLN3 CGRRF1 SHOX OGFRL1 ADNP KEAP1 HMOX1 IQSEC2 ITGAX TCIRG1 NTRK2 KIF25 ADGRB1 COQ8A CBX6 SLC9A3
POM121L2 NHLH1 SIL1 F7 CPNE7 INF2 TRAPPC9 TRPA1 AIPL1 DRP2 HNRNPUL2 CHPF2 RASA4B NID2 OR2H1 EFR3B CCDC85B DUX4 KRT12 RAG1 GCGR GUCA1B GSTZ1 KIAA0513 CLIP3
TNFRSF1B CCNK FLRT1 ATP8B2 STX1A APOBEC3F MORN1 RAB11FIP2 GATA3 CETP CYTH1 HSD17B3 DNM1 RDH5 PRKCH PDE6G TUT1 PIK3R5 SEMA6B AP1B1 CYFIP2 ONECUT1 LGI2 HTATIP2 ARHGAP22
NCR1 UGT8 RFPL2 SLC16A7 ERN1 OR10H3 TREML2 PLEC TWIST1 HNF1B SLC24A4 TTC39A P4HA2 COL11A1 ATG2A TRAPPC10 ADPRH CYP4F2 TRAPPC6A SLC35A3 TMEM143 TUBA8 SEMA7A GPR17 NAB2
KIF5C NFKBIB FAM168B BTNL3 BTG3 VCPIP1 RSU1 NT5E TEC LUC7L HOXC5 HIPK2 PVRIG NCR2 GAA RFX1 NTSR1 NME8 GNAT2 TSPO2 ULK1 ANGPTL2 CDK5RAP2 CEP131 SCN3A
VRTN GEMIN7 AGO1 EPHA3 CREB3L2 BAZ2A TMEM260 ASB6 LMF1 COLQ TESPA1 IL13 STUB1 CCND1 CD177 SZT2 WWOX PPIL6 BPI TCF20 PDE7B MEST DBN1 PLEKHG5 HIVEP2
GLTP MICALL2 HROB ZCWPW1 PAPPA2 TCF3 IFT20 CASR FZD7 DNAJC1 PDE1B MAST3 CCS CASP2 LOC102723996 EHMT1 CHRNG SERINC5 NFATC1 CASP10 AATF TPD52L1 BMP3 AANAT TCL1A
TESK2 TACR3 SH2D1A ARHGAP24 GRM4 SNAP25 LMTK2 OR3A3 KLRC1 TNK2 APOL5 TCL1B TRMT2A COL11A2 DNASE1L2 OXCT2 CREB3L1 ICOS PLCD1 GNL2 CHRNA2 IFNW1 ABCC1 PER2 PGLYRP1
UBE2L6 TP73 RPS6KA6 TRABD CRMP1 CACNA1F GPR132 FAM53B OSTF1 PRDM14 KLF15 LOC107987479 LMX1B GFRA2 LIMK1 PLCB2 CCDC57 FHIT DOK3 ZZEF1 PIK3R1 CARD14 TADA2A GRB10 CYP1B1
HOXA3 RRP1B PFKFB3 CXCL3 ZNF385D PDE2A PAGE4 GRB14 LRBA GSTT4 NGB ARPIN-AP3S2 ARID4A PSPN SYT13 HIP1R KCNA10 LNPEP CLDN17 CTSO AMHR2 MCOLN1 LOC124903372 CSF1 BCL10
CYP46A1 ZBTB20 PNMA3 PRKAG2 TCERG1 UTY IGHMBP2 RBM15B PTCRA KCNQ4 NEUROG1 CAPN5 HPCA RFPL3 CAMKV AOC1 DNASE1 ZNF215 EGF PRKCE GHSR S1PR2 KLHL9 SSBP2 ZSCAN2
SHPK HOXA11 CBFA2T3 CYCS CEND1 PKN1 RWDD2B CCDC9 XPO7 PLEKHA4 TLE3 FOXE1 AJAP1 AMH AKAP3 FEV GMIP PCDHB12 OR1D2 KCNJ5 TUT7 ASL MYBPC3 DSCAM MAGEC1
TBX21 GPR68 SEC22B TRHR ZNF747 MACO1 ADD3 TRH ERCC5 TULP1 IFI35 PRAMEF12 GIT1 GLRA2 SPMAP2 AGPAT4 MPPED1 GNGT2 NCK1 PLPP3 GBX1 SCT SIGLEC15 PUM1 TMEM106B
MS4A5 KDM7A ANKRD36C CCDC177 CDX1 LSM14B CAMK2A ORAI2 SNAI1 SPOUT1 CASS4 ABCC4 PRR14L CD1B CHRNB3 ABCA1 CRYZL1 GRK2 DDN PYHIN1 KRT15 TLR6 PLPP6 PARD6B ANO3
SPINT4 USH1C GJA8 SOX4 MED7 SKAP1 TSPYL2 GPR52 TRPV6 PCDHGA10 PLIN1 SLC35C1 OSBP PLAAT4 CYP2C19 SIPA1L1 IL36A HLCS TFDP2 PAX7 TFF1 EVX1 SPX PRRX2 PPIL2
SLC22A14 YIF1B OR1G1 BCL2L14 IL12RB1 EPCAM ABCD1 CD8A SCN8A NAPG PRND ZNF507 MATN1 UBA7 ZNF34 GTPBP1 PER3 NEMF UST KLHL36 LRP10 GHRH KIF13B CLCN2 ADGRG1
PTP4A3 HTR3B LOC114841035 MEP1B CYBA ZNF778 RSF1 E2F1 DLX6 KCND1 ODR4 NR1D2 SBF1 SYNE3 CER1 PLAUR RAX KANK2 BPGM CMKLR1 CDH20 CRYBA4 CCDC87 PDZK1 TNFRSF13B
SYNGR4 SGPP2 PDE11A NRCAM CNTFR GALK1 FOXH1 CACNA1E PTPN4 TPK1 RIPOR1 ERMAP PLP1 KCNC1 OLFML2B CHERP EHBP1L1 MAP3K10 B3GAT1 NCOR2 ZNF280B REPS2 FER ASCL3 AGAP2
KLF13 GML CLMN IL5RA DLGAP2 OXT GZMB KCNJ6 COL1A2 PDE6A CEACAM4 TXNIP RUBCNL HOXC8 BCORL1 RNASEL SNED1 FANCC MTMR10 STIMATE INPP4A TMEM127 SSH3 MAPK8IP3 IHH
NOC4L GNG7 MYOF WDR55 BAG4 PRSS53 ALPG IL1RAPL2 SMPD1 OLFM1 PTBP3 KRT9 KCNK2 DEPTOR CAMTA2 MIMS2 IRF5 CTC1 POM121 UFL1 PRAMEF26 PTGDR2 NGF CD244 PDE8B
SMCP TRPC7 BIRC2 LYRM1 JADE2 KISS1 CA6 PTGER2 CRTC1 ALX4 PEX16 SLC10A1 PLPPR1 LMF2 PFKFB1 TOP6BL GP1BA PTX3 NKX3-2 TAC3 BDH1 LUZP1 HRH3 LHX3 MTNR1B
LGALS13 S100A5 RCN3 HTR1B SPATA31A3 TLK1 KCNAB3 GALNT8 IFI16 ACR ZNRF4 ITGB3 MAP1B TGM5 HDGFL3 BMP10 VIPR2 TNFSF8 KCNG2 LRRTM2 ABL1 ATXN7L1 ALDH1L1 RUNDC3A NFE2L2
INSR TTI2 RORC TAAR5 FAM171A1 CRB1 GDAP2 GNB5 ABCG1 CD79B SLC50A1 WDR6 S1PR4 CACNG3 CEPT1 HR DOC2B SCUBE2 CTBS OSBPL7 CCL24 TBC1D1 ZC4H2 CHAF1B MSH5
EML2 CYSLTR2 KRT83 IL18BP SP4 TP53I3 HHLA1 CNOT4 RAB26 LILRB5 ZXDA PIAS1 KCNN1 IFNG SYK CCDC134 COLEC10 WDR91 NPPA TTC3 TERF2 KNG1 LARP6 DYNC2I1 IL4R
ATP6V0B P2RX6 STAMBP GSDMD ENPP1 IKZF2 TRPM6 IRAK4 GPR15 FIP1L1 CRLF3 NLRP4 RNF122 ATP1B3 DNASE1L1 ENTHD1 ADH1A IGF2R CYP4F11 BCL7A IRS4 MROH7 GRIN2C PROP1 GBA1
HERC3 FGF16 MEN1 BLTP2 GPR6 STAP1 ADRB3 PRKACB ANKRD12 CBX2 TET3 TBC1D5 SIM1 MRFAP1L1 GPATCH8 ITIH1 NR1I3 TAF1 ABCC3 GMPR GABRR1 CAMK2B PAF1 DLX4 GNB3
KCNE2 DAGLA GPR27 GPR107 DVL2 WBP1L ALX3 NINJ1 RLBP1 CCT8L2 PORCN SH2D2A RBMX2 P2RX1 GABRQ OR1E2 SRCAP RNFT2 SNTB2 TSSK1B PLA2G2A DIP2C TRIM2 UNC13A PCNT
FRMD1 ZNF768 CTDP1 HSPA13 KCNAB1 GPRC5D MYO16 TNRC6B TMEM38B VCX3A TRIM66 PHF2 ACAN OVOL3 GSR F8 WNT16 BTN1A1 IFNA10 HLA-DOA ZNF629 UGDH HCN2 PAOX KLHL21
GRM2 ATP10A LUZP4 SIDT1 BEST1 GPR3 ZBTB39 SHISAL1 BMP15 INPP5J NCF4 EDN1 GFOD1 CACNG4 BAD CACNA1G DDX51 TNMD OR7A17 OR10H1 DCTN2 DMTF1 HOXB8 CELA2B DNAJA4
SLC5A7 IRS1 ATP6V0A1 FOCAD SPTBN2 SLC30A3 TPSG1 RSPH6A MAP4K2 PHF7 AQP2 ACBD4 HEYL ZNF75D CNTLN RSPH10B2 PAMR1 FOXC1 BEGAIN CHRM4 CELSR3 A4GALT PLD3 CYP2C9 MYH13
COL13A1 ITGA10 ASS1 EHD2 MKLN1 CBX7 PIK3R3 RIN3 AGPAT3 CRKL SELENOF KIF17 NKX6-1 CD38 TMEM9B ENTPD4 CHST2 INKA2 WIPF2 CRYBA2 CALCB TMPRSS5 LINC02210-CRHR1 SLC28A3 SLIT2
CCL4 LHX5 GAST OR7E24 SH3TC1 PRR3 BRWD1 TAS2R13 MMP17 TBP PAPPA GFM1 KLHL11 DOK7 SSTR3 TRAK2 RASL10A RRP8 TNP1 PPP1R1A AMN OMG DRD2 SLC4A1 NDOR1
SRY LHFPL2 CORT RAP1GAP PRDM1 ARHGEF2 NXPH3 NUDT11 ADAM20 GPR75 RASSF9 HPSE USP19 CETN1 FAM76A TRPS1 MTM1 TDRD12 ADM2 RCBTB1 VEGFC SCARA3 POU3F4 ZHX2 CRYGA
ESRRA NSUN3 CCNO GTF3C5 NIPBL ZNF423 NECTIN2 IKZF4 HAP1 GPR63 EGR3 MC2R IL21 DEPDC5 TMSB4Y MYO1A SLC35D1 EIF5AL1 AKR1C3 LRRK1 SLC66A3 SLC17A7 GJB4 LILRB1 IFT54

Decreased expression (823):
COG2, DNM1L, IARS2, CCNB1, ADI1, HMGCS1, HACD3, FABP5, TLCD3A, NT5DC2, TARBP1, TUBB6, YARS2, NUP85, CDKN1B, TXNL4B, MRPS7, CD320, CAB39, CHEK1, PCNA, MELK, UBL5, MRPS35, ISOC1,
RPS5, LSM5, PMM2, TMEM147, UQCR10, MRPS16, SQLE, RFNG, MACF1, NXT2, PWP1, HEBP1, RPS6KA1, MSMO1, C2CD5, SERPINE1, SMIM10L1, PHKA1, FASTKD5, CCDC92, KIF14, ZNF586, GTPBP8, HEATR3, CIAPIN1,
PCCB, HSD17B11, DDX47, FIS1, NOP16, H2AC25, PTK2, PPP2R3C, SDHB, MTX2, RFC3, EIF5, GNAS, PPP1R15A, HSPE1, TSEN2, ITFG1, SCAND1, FOS, CCNA2, ECT2, KRT6B, BZW2, NDUFA1, COG7,
STOML2, KANSL2, SPAG4, MRPL23, NOP10, ORC6, CAPRIN2, SNRPC, RRP12, FGFR4, PUM3, CAMK2G, SLC35F2, MRPL46, DNAAF5, TBC1D31, POLR2K, SPDL1, WBP11, UBP1, TES, POLR3K, FDFT1, SAE1, DDX1,
PHOSPHO2-KLHL23, CFAP20, BABAM1, MRPL33, EMC3, RPLP1, TFRC, NUP93, DNAJC9, TARBP2, CTSH, JPT1, LMO2, POLR2I, WASF3, SUPV3L1, CHCHD2, EXT1, PDLIM2, ECSIT, MORF4L2, PDCD5, IL32, ATP5MJ, MLF2,
KANSL1, PARG, TCTA, RAD51AP1, SLIRP, DARS2, NIP7, CSTA, MRPL58, COX6A1, ABCE1, COQ9, JUN, KATNBL1, ADAM10, HYOU1, PDLIM1, NETO2, HOXA5, PHB1, ADSL, GINS1, PDSS1, IER2, SNRPF,
MRPL4, TIMM17B, NOL11, COX6B1, RRP15, TOMM6, SEC61G, COIL, UQCR11, NDUFA7, GGH, ISCU, HSPA5, ALDH1A1, NFYB, CDC42EP1, SNRPE, IDI1, TBCB, WDR12, RPL13A, ICAM1, PSMD10, RNPS1, RFC2,
RPS11, RPL23A, CCNL1, CLPP, UBA1, MPHOSPH6, UQCRFS1, DNAJA3, RAB5IF, EEF1E1, ZNF551, G3BP1, E2F8, LAS1L, SPRY4, M6PR, SF3B5, TUBA1A, AMMECR1, EIF3B, SHCBP1, NISCH, RPS18, OXA1L, POLR2F,
FXN, ANKRD46, ZWILCH, SESN1, TTK, RPL26L1, ABHD4, ICE1, UBE2N, BMAL2, RPIA, NUP58, METTL22, RBM39, SYNGR2, HOMER3, TIMM13, MRPL34, MED21, BMP4, MKKS, CCNB2, RPL41, TOR1AIP1, METTL17,
TAGLN2, CYB5A, ELOVL6, SNX11, EMC8, CLTB, ASPM, BANF1, CCDC59, TIMM8B, DPYSL2, ASDURF, XPO4, UBXN8, POGLUT1, PTCD3, CREB1, ITGB2, TMEM258, OXTR, PARP2, MGST2, TUBA1B, PCBD1, MYH10,
RPS3A, HMG20B, RPS24, YME1L1, ZNF146, FSTL3, OGFOD1, ALDH9A1, TRIAP1, SUPT4H1, VCP, DPP8, UQCC1, TIMM9, NXT1, DRC3, NDUFAB1, NME6, ANXA8L1, LDLR, TUBB4B, PAM16, TRIM39-RPP21, COMMD1, EXOSC8,
COPS5, RBX1, RPS4X, ACIN1, DYNLL1, POLR3B, ATP6V0C, RPL7A, NVL, TSPOAP1, GALNT6, TMCC1, UBE2C, ABT1, DNAJB1, NOX4, ALDOC, NAGPA, LCAT, RPL32, NSDHL, COX6C, NLRP2B, UBA2, RNF139,
ZNF706, NOP2, TMEM177, EMC6, TFCP2, MZT2A, SETD5, XPO1, UBIAD1, IER5, DNA2, METTL13, IFI27, QSOX1, METTL9, PEBP1, RAN, CSTF2, TPX2, MRS2, TRIP4, LSM3, NDUFB3, GPS1, NDUFA9,
UCKL1, ATP5ME, SDHAF3, MANSC1, GTF2A2, PUS1, UPK3B, EXOC5, XPNPEP3, GNL3, TUBA1C, ZBTB11, RHOBTB1, PDIA6, PSMB5, DNAJA1, VKORC1, SPRR1B, CNPY3, MTMR6, SFTPD, DHCR7, PKP2, RPS15A, PGLS,
DENND2B, GRPEL1, UTP25, INTS12, TMEM254, DNAJC15, SATB1, DHRS7B, KIF15, RPS15, NECAP2, MAPK6, SERPINB8, ASCC2, STK38L, IDH3B, KBTBD11, RPS17, WDR83OS, CTTN, COX17, DDX3X, RPL37, PYDC1, NDFIP1,
ESF1, ZNF133, RPS10, ETFA, NDUFS2, CENPA, ATP5MC3, ERCC6L, FASTKD1, RPLP0, PTGES3, LONP1, RPS23, ZNF593, ARL10, DCK, TTC27, TRIP13, NR2F6, USP48, TRAP1, PLIN2, PLN, SLC25A32, PRPSAP2,
CLPX, KDM3A, APLP2, TCEAL1, RPL36, KCTD15, H2AZ1, FDXR, ANKRD27, SRSF1, SGCB, GRB7, PHB2, DDX39B, SMYD2, USP9X, HIKESHI, KHDC4, COX7C, MYL12B, ZNF268, MTFR1, MRPS11, SLC4A8, EIPR1,
SNRNP25, MLH1, RAB4A, MRPS2, TNFAIP3, PLOD1, SLCO2A1, ZSCAN5A, RPS29, HTD2, TAF11, SLC25A13, KRT6A, TPT1, DBNDD2, DHX35, LY6G6C, ST6GALNAC2, KPNA2, HSPBP1, ATF4, ISG20L2, TMSB15C, CCT4, TPD52L2,
RPL30, TMEM208, RPS27, CCNC, RPS12, CSE1L, TEX2, PANK4, ZNF12, DDX19A, CARHSP1, PFDN1, HYAL2, TXLNG, ACTL6A, LAMTOR5, TYRP1, RPL9, LSR, HPD, WDR18, GOT2, TRMT112, ARHGDIB, SRMS,
RPL39, PSMD6, HSP90B1, DHX40, FILIP1L, TXNDC5, ARHGEF3, TSPAN6, ZNF134, TMEM204, MRPS10, KBTBD2, MOSPD1, SRPRA, PEX3, INSIG2, TSR1, CCT5, TM9SF4, NDE1, ADO, MRPL37, PUM2, TMEM33, UQCRQ,
PSMA3, SSR1, TPM1, VPS8, CENPF, DAPL1, U2SURP, PDZD2, HAX1, ATAD2B, ARCN1, MED28, RPS19, NEDD8, UBC, LOC102724023, PPM1F, POLE2, NDUFA3, VANGL1, RASSF2, PSMB8, DENND2A, RPL27A, SNRPG,
KXD1, VMP1, PGK1, ATOX1, DSN1, AQP3, ACTN1, DNAJC11, P4HA1, OIP5, XPO6, APRT, RAB3GAP2, KIF23, CTSC, RPS25, ASAP1, NCKAP1, SLC25A16, TIMP1, TMEM230, RPS16, FCN3, ACSL3, TDG,
ABLIM1, XK, ZNF544, RNASE3, NES, AURKA, LYRM4, NSG1, TMA7, ZNF266, NFKBIA, ORC4, IER3, GABARAPL2, NPR2, NUP107, GOLGA8N, MYDGF, COX7B, LSM7, TRA2B, YTHDF1, MRPS17, RPS2, SRFBP1,
PTS, EEF1A1, UBE2NL, PLK4, NAA16, DLAT, GUF1, PRCC, ART3, MSRA, RAB11A, PEX19, MCRS1, KDM6A, LGALS1, NPLOC4, CYP51A1, RAB5B, ZNF263, NELFCD, CNBP, SNRPD2, TIMM44, FAM53C, DUS1L,
SNRPB, TIGAR, HMGCR, POLR3E, POLR3F, PPP4R1, SNRPA, PPP2R5E, ACTA2, DAD1, NRIP1, ERVMER34-1, ATAD2, PLIN3, AK4, CEP76, YY1AP1, RAB7A, GRN, CDK1, DNTTIP2, MTRR, PKIG, EIF4H, B4GALT3,
FN1, TESC, RNF130, UBE4A, CD44, NAE1, WDR82, SMG8, ARPC2, CEACAM5, POLR1D, MRPL35, MICALL1, GATB, ADGRA3, KARS1, CAPNS1, RCOR3, AGMAT, PLK2, RAMP2, NEDD9, DUSP3, NDUFAF4, STON1,
DENND1B, THNSL2, SPPL2A, HSD17B12, GCN1, CYP2A7, POP7, MOK, EIF3CL, LYSET, RPAP3, BCS1L, ANAPC5, GOLGA8A, VDAC2, B3GNT2, DHX30, PLS3, C5, IL13RA1, UGT2A3, RNF19A, RYR3, LRPPRC, FASTKD4,
CDC34, PPRC1, DENND10, FERRY3, ARL5A, CIDEB, ZNF512B, PGC, STK25, PBX1, BRIX1, PPIF, FIRRM, SYNGR3, SFTPC, DDX56, CEBPD, HSD17B10, RNF2, RNF187, ZNF302, RNF44, ATF5, EYA4, NDC1,
PMF1-BGLAP, NEK7, ZNF580, GNPAT, RNASE1, CHFR, MARCHF7, AK6, NDUFS3, PPP2CA, STX7, KAT6A, KIF11, GRSF1, PSMD3, GGCT, DHX15, DHCR24, ARL6IP1, COPS7A, CCL14, GATA6, SCD, PUDP, ATP5PD,
RPS21, MRPL57, PSMD8, RPP38, MCL1, INTS7, MRPS22, CASP8AP2, HADHB, TMEM186, POTEF, LYRM2, RNASE2, TM4SF1, VPS35, TSPAN14, RUSC1, FABP4, KCTD2, SLC75A1, SPRYD7, IFT46, RABIF, NUDT15, PLAC8,
RAD21, HSBP1, TTC13, LSM2, AGER, H2AZ2, TOMM34, ATP5MG, MTMR12, ECH1, BMS1, PPP1CB, MICU2, ARHGEF6, S100A14, SUCLG2, ZBED8, CALML5, BST2, ANXA5, TBC1D4, MAP4K4, PRDX1, TNFSF12, SUMF2,
HSD17B7, CKS1B, MRPS14, PFN1, MAP3K7CL, CDKN3, SEH1L, NKAPD1, TLE2, RPP40, PIGB, ESYT1, TOP2A, RITA1, GET3, CDH5, RPS13, IFITM3, CADM4, ENY2, MYL9, RPL7, NDUFA13, COX7A2, URB2,
PRUNE1, CCDC51, DENND5B, MCM10, MGST3, NAA15, MRPS27, TEAD3, PPT1, AP2S1, TXN2, ELOC, SS18L1, NDUFB4, NEK2, ANKS1A, ECM1, METTL25B, GTF3C2, SRSF6, TRIM28, FKBP9, GUK1
